Organism: Homo sapiens
Source: Harmonizome dataset LINCS L1000 CMAP Chemical Perturbation Consensus Signatures
Set type: small molecule perturbation
Association: gene-small molecule associations by differential expression of gene following small molecule perturbation
Measurement: gene expression by L1000 assay

Increased expression (307):
MSRA, OLA1, SLC47A1, RNASET2, PTMA, CNTN2, TYRP1, TTC22, HAO2, KCNK7, PXMP4, IFNA7, ART4, CLN6, ITM2B, CRHR2, CD1A, COX5A, GFRA4, CTNNA3, APOL5, TSPO2, ADGRA3, TSPAN32, C6orf15,
GPR143, OR2C1, VPS53, FZD8, CCT5, MGST2, LRPPRC, PPDPF, SLC5A4, SYNGR2, UGT2B28, SCNN1B, SLC6A3, LENEP, SLC22A6, CADM3-AS1, RPL38, F2RL2, NPBWR2, PRAMEF11, GPR31, GABBR2, DNASE1L2, EEF1A1, DGKQ,
BAZ1A, FMO4, DENND2D, FOXN1, LY6G6C, ZNF835, NME1, SLC35F6, NKAIN1, GPR173, DCHS2, YIPF2, RBMX, SMPD2, PYCARD, OR7C2, DUS1L, KRTAP5-8, SOX21, GPRC5A, FN3KRP, GJB4, TJAP1, MYO16, KLF3,
ENOSF1, C1orf115, HDAC11, CAMK1, TUBB6, IFNB1, SNCB, DNAAF8, SCCPDH, LUZP4, MAPK3, HYI, DIPK2B, GFRA3, CHRM5, GABRB2, CDK16, CACNA1F, TRMU, MMP26, KIR2DL1, FABP7, PTPRB, DKK4, SIGLEC1,
RPL19, KLK6, CAPN3, ERN1, RANBP17, FAM76A, RPL14, SYT2, EPX, PPCS, RTL8A, GRPR, PFKFB4, SPTBN5, POM121L2, GRM2, TP53TG1, GPRIN2, GPR52, DRC4, INCENP, RPRM, PTP4A1, ADAT1, STOML2,
OPHN1, TFPI2, EZR, ACSM1, FGF22, DENND1C, JPH2, YWHAB, SLC22A11, BMP15, ATF6B, OR1F2P, FOXE3, FRMD4A, GAS8-AS1, PRPF19, OR7C1, FRMD1, OBSCN, TEX28, NFX1, ADAM11, HTR1A, DAPK2, DNASE1L3,
ASAP1, PSMD14, MRPS16, HTR1B, RAPGEF5, SEC11A, PTCH2, SLC25A6, SCAND2P, CA9, TEX10, ELOVL1, SIGLEC7, ATXN3L, CACNA1I, FZD9, EFNA2, CD59, CALB2, SPG21, KLF6, KLHL11, GSTA3, HAAO, HTR1D,
GPR37, TAS2R13, NUTF2, NPY6RP, GALC, ADPRH, ILKAP, FASN, ABCA4, SLC25A42, PCNX2, TBC1D22A, OSBPL7, HAL, LORICRIN, APOE, LDOC1, IL36R, PXMP2, PRY, ALLC, PHKG1, KIR3DL1, RPS6KA6, KCNJ9,
KRT81, RUSF1, ARSA, CHRM2, NPAP1, KCNJ10, STRN, GPAA1, SLC17A4, RNF208, OR2W1, BMP4, SP140L, GRM4, ZNF76, SYN1, RPS25, CAV2, TNFRSF10D, CYP19A1, HOXA4, POLR1E, RASGRF1, HS3ST2, CRYBB3,
PDZK1IP1, TUBA8, LETM1, MICA, GLRA2, ZNF528, SHMT1, AMHR2, PRR14L, ACE, CEP170B, CD46, GRIN1, EIF3H, ABHD11, SLC66A2, ANP32E, ZC3H7B, CDSN, FBXW10B, HPGD, SLC13A3, TLX1, ABCG4, EDA2R,
GPR15, PRDM8, RIMS2, LAD1, CORO1C, ARHGEF5, CST6, LAS1L, TECTA, HOXB7, VPS11, LIMS1, PROCR, GNG13, CASR, PCDHB1, SMO, ARHGEF16, NPFFR1, FPR3, TGFB1I1, RTL8C, HSPD1, ACSF2, CUBN,
TRPM6, NCR2, CHRM4, RPS17, KPLCE, TMLHE, SEPTIN4, GAS6, SPMAP2, TMEM8B, SUPT20H, TRH, SCAMP2, NR1H2, ADAMTS12, HSD3B2, RPL23AP32, STRA6, CCL23, GYPC, SNRPF, WWC1, CHMP2A, CTDSPL, RBMS2,
PTPN12, TAPT1, KSR1, RCL1, TMBIM4, MC4R, MTARC2

Decreased expression (280):
PCDHA2, NIT1, RPS10, ADA, ZNF423, PNLIP, PPIA, NAP1L3, CPA1, PDS5B, DGKB, RPS18, NIN, KIAA0586, CCN4, TXNL4B, CCN5, CETN3, EIF4G3, DUSP2, ECM2, GNPDA1, INS, GLT8D1, AGGF1,
UPF2, PIK3R1, INPP5A, CEP72, MFAP1, SEMG2, SYCP1, COL16A1, BBS7, POLR3B, EPM2A, CRNKL1, HMGN5, LCOR, IAPP, MN1, AFG2B, GAS1, LGR4, CAMKMT, MEOX1, ZFP37, LRP6, PDE10A, TMPRSS2,
TTC33, PKD1, MROH9, KANSL1L, CLCN1, DVL3, MYO1D, ITSN1, KRTAP1-1, CELA2B, COL14A1, FOXA1, DESI1, TENM4, ZNF292, RPH3AL, HOXA1, LRRC15, SETMAR, HOXC4, PDCD4, SLC27A5, PHTF1, HERC3, RPL7A,
RAB23, NUMB, SART3, IL26, SIRT4, PRRC1, TPST1, CLIP3, ZNF248, PNLIPRP1, TRIM24, POLR3F, PIKFYVE, TCEAL9, HOXC6, SERPING1, ZCCHC10, BCL9, WASF3, SRPK2, CTRB2, SERINC5, SLC30A5, HOXC10, SH2D1A,
GOSR1, POLG2, ELF2, DMXL1, RAI2, HDAC3, TRDMT1, FKBP14, RAD21L1, CUZD1, STRN3, SHOC2, MAVS, SMIM7, ZKSCAN5, TNFAIP1, ADAMTS2, ELN, UPK1B, CT62, ZNF232, NDUFAF5, FAM13C, BPTF, EPHA3,
LMCD1, CDC42EP3, CCPG1, ARHGAP6, WDR37, ZNF197, POGLUT2, SVIL, APC, SCGN, ARID3A, ABCA11P, MAGEB3, DAAM2, ADAM12, TP63, ELMO2, PGM3, KLK3, MAML1, RAB11FIP2, PHF21A, DRD1, OBI1, INTS12,
RWDD2A, BRD8, MORC1, DDX52, RUBCN, TTR, OMD, ACOXL, ASTE1, SOX11, LTA, KIDINS220, RPGRIP1L, RDH11, CASC3, TEX30, ENOX2, ODAM, LUM, XIAP, TGFB3, IL17A, MATCAP2, BBS4, IFT22,
ZNF432, TCEAL2, FAM169A, LMO7, TOX3, SYT11, CELA2A, PDZRN3, EXTL2, SF3B3, DCUN1D2, VGLL3, TCEAL4, NAT1, KMT5B, ASPN, UBE3C, GPX3, OLFML2B, FGF12, MED7, MYT1L, PNLIPRP2, HEXB, SYNE3,
TRIB3, TNRC6B, ADAMTS5, FBXO42, ZNF813, FNBP1, ERC1, CTAG2, USP16, ARHGAP11A, LRRC32, WDR19, PWWP3A, LIN37, OGFOD2, ETAA1, DSG2, MLLT3, COL5A1, VPS72, CSNK1G3, KLK2, CEP162, TCEA2, TNFAIP6,
DUSP22, DNAJC16, CLCC1, CLPS, MFAP3, AKAP4, RASA1, TOP2B, NACA2, SETX, ZNF200, FABP2, MMP13, MSRB1, PTGFR, FLRT2, HAS1, METTL18, PPP1R12A, RIOK2, SPINK2, ZCCHC24, ARG2, NSUN3, IFT74,
CEP70, CDO1, PCF11, TNFSF9, MTOR, AMACR, SLC4A1AP, OTUD3, PLAGL2, STAG3, SREK1IP1, CTRL, ZNF236, CBR4, RPP38, WASL, SHISAL1, KLHL26, SGMS1, B4GALT4, PEX12, FGF7, IBSP, ARL3, MINDY2,
HIC2, NDRG1, ARHGEF18, TDRD7, PRKD1

Gene list: BRD-K62800316
